Organism: Mus musculus
Source: Enrichr library RummaGEO DrugPerturbations 2025
Set type: genes differentially expressed after treatment with a drug or compound
Resource: https://rummageo.com/

Up-regulated or higher (878):
Tfpt Prpf40b Ntsr2 Shfl Hmgb1 Nudt9 Mif Zfp653 Porcn Zfp579 Smim45 Stub1 Mllt11 Clasrp Srsf5 Fkbpl Pcp4 Hmox2 Syvn1 Dnmbp Dand5 Ralgds Ifitm10 Hnrnpc Pan2
Slc25a22 Cstpp1 Rundc3a Ddx27 Eif5b Nherf1 Ndufb10 Rtn4r Paf1 Mapre3 Paqr6 Tepsin Dis3l Rrp7a Phlda1 Dnajc30 Lrfn4 Fbrs Pvalb Mfge8 Arnt Idh3b Fam193b Snrpf Atg2a
Unc5a Plvap Ypel4 Tomm6 Ift57 Msto1 Ndufa13 Hdac2 Pcbp2 Nupr1 Fam53a Bex3 Crlf1 Ptpn23 Commd3 Dennd6b Fxyd5 Srrm3 Calr Vps37b Mrps21 Cacybp Mta1 Scrt2 Bckdhb
Rnf5 Tmem145 Cbarp Ybx1 Kdm6b Arl1 Tubb4a Ubtf Hnrnph3 Begain Rnf126 Atp5mk Npm1 Tomm40 Pdlim7 Zmat2 Rrp1 Sf1 Meis3 Rasl10a Pfn1 Atp6v1d Klhdc3 Polr2e Sf3b2
Pinx1 Tpgs1 Phkg2 Cd81 Crtc2 Fkbp1b Psme1 Iffo1 Chmp2a Peds1 Dock6 Npy Mid1ip1 Selenom Arhgef2 Gigyf1 Gabarap Tmem11 Ppid Zcrb1 Dxo Flot1 Cck Rogdi Kcnq4
Tuba1a Nt5c Snrpd1 Gtf2f1 Psmd7 Cebpzos Atp5f1d Cox6a1 Sltm Repin1 Rfng Ywhaz Pim2 Fuom Alkbh6 Tspyl2 Sumo2 Vstm2b Prrt1 Zdhhc1 Pfdn2 Thoc1 Clpp Gfy Smyd2
Dact3 Lsm4 Jund Ndufa8 Cort Nrbp2 Ppp5c Snrnp27 Blvrb Hsbp1 ZNF384 Brms1 Scamp4 Gdf10 Ywhah Trim3 Lmna Col4a2 Aimp2 Camk1 Sarnp Pkp3 Selenow Phax Nt5c3b
Usp21 Nsg2 Gas2l1 Tle5 Lzts2 Sirt6 Cibar1 Neurod2 Mrps25 Rps24 Ankrd24 Snrpd3 Chgb Cercam ZNF23 Dnajc8 Ndufa12 Llph Tlcd3b Unk Ahsa1 Pnn Thra Rpl7a Inpp5e
Rab9 Adissp Pcdha8 Klhl26 Npr2 Mlf2 Cyth2 Lypla2 Ndufb3 Zdhhc14 Sh3bp1 Sem1 Vwa5b2 B3gat1 Pym1 Dvl2 Macroh2a2 Dmpk Pdap1 Slc17a7 Txn2 Gtf3c6 Cox6a2 Mrpl34 Mapkapk5
Smg9 Sncb Dbn1 Nop53 Insyn1 Tmem130 Rpl17 Ccdc92 Chst1 Fam222b Phyhipl Gap43 Ptpn5 Phf23 Lgals1 Ddrgk1 Swi5 Tspan7 Olfm1 Ccdc124 Mospd3 Csnk1g2 Taf12 Wfs1 Cntfr
Ube2m Cfl1 Vipr1 Ddx55 Ypel1 Elmod3 Chst12 Nckap5l Cyb5a Cfap410 Noc2l Fzr1 Dalrd3 Sema4b Ubxn1 ZNF7 Slc50a1 Otud5 Slc25a1 Plec Spire2 B4galnt4 Sfxn3 Cwc27 Ewsr1
Crip2 Cbr1 Rpl18a Kri1 Pdzd11 Arhgef1 Clec2l Susd4 Mrgbp Anp32a Ppp1r11 Map1s Cherp Cox16 Fabp3 Ghrh Mea1 Ap2m1 Mtg2 Cpt1c Dpy30 Cenatac Vgf Ca4 Cirsr
Ptms Hmga1 Eri3 Stmn2 Crocc Rpl4 Zfp511 Dgkz Parp2 Acot7 Ly6h Eid2 Hirip3 Adgrb1 Lrrc27 Stat2 Foxg1 Banf1 Clk2 Tspan13 Chchd6 Gpatch8 Mtx1 Carmil2 Srrt
Cacnb1 Ppp2r5b Polr2j Psmb2 Emd Ndufs6 Dnm2 Resp18 Fxyd7 Crhbp Nosip Eif3h S100a1 Rp9 Cdk11b Erg28 Slc3a2 Cdc25b Safb2 Zfp746 Ergic3 Rprm Trim46 Ache Cyb5r3
Krtcap2 Gramd1a Cdc34 Tmem201 Tmsb10 Trir Sgta Sbds Rabepk Lxn Gpatch4 Sart1 Dmwd Grina Nsdhl U2af1 Ubald1 Inpp5j Ptn Vma22 Ik Polr3gl Smim19 Cox6b1 Shmt2
Rsrc2 Xylb Pgbd5 Cdk5r2 Arfip2 Por Chga Brix1 Tle2 Dnal4 Trnp1 Rnf25 Tubb3 Grip2 Idh3g Pfdn5 Hdac11 Cuedc1 Olfm2 Capn15 Jsrp1 Max Ppan Kcnip3 Rdh12 Snrnp70
Epn1 Stxbp2 Ppia Mapk7 Ppp1r37 Galt Fam131a Gipc1 Med9 Rps10 Sh2b1 Tbkbp1 Anxa7 Emc10 Slc68a1 Mrpl38 Myl6 Ptrhd1 Ptprs Neurl1a Foxp4 Rbm17 Prkn Mrps15 Vstm2l
Camk2n2 Pdxp Arpc3 Ptma Ctdspl Tctn1 Gnl2 Dnajb5 Ltbp4 Ybx3 Upf3b Bex4 Med19 Pdcl3 Scn1b Yif1b Serf2 Ndufv3 Tysnd1 Sez6 Dctn6 Ptp4a3 Ncln Basp1 Pkig
Pigq Hsd17b8 Bbln Adgra1 Cep19 Sumo1 Agpat1 Chchd10 Cygb Slc6a7 Bcas1 Psmd8 Tada2a Prxl2a Macrod1 Trappc5 C1qtnf4 Thyn1 Slc48a1 Babam1 Arl6ip4 Cycs Snca Gadd45gip1 Fastk
Atp6v0c Anapc2 Ubp1 Ddx39b Vps72 Dazap1 Tceal3 Lin37 Trim8 Col15a1 Inha Zfp219 Mvd Mast1 Snx3 Gpsm1 Rnf167 Kmt5c Nudc Arl2bp Drc4 Msmo1 Hcfc1r1 Caskin1 Eng
Lrrn2 Supt5 Magohb Cxxc5 Lrrtm1 Aldoc Tspoap1 Tamalin Prelid3b Usf2 Rtn2 C2cd2l Iscu Mgst3 Zc3h13 Acin1 Map7d1 Ccdc28a Tnnt2 Anp32b Xrcc1 Npdc1 Gpx4 Pstpip1 Rab3a
Hcn4 Psmb6 Hspa2 Cox5b Tsr3 KIAA0930 Comt Znhit1 Tuba1b F7 Myl12b Rnf220 Trappc6b Snrpn Agap3 Rpl23 Gpr19 Snrpc Taf10 Ddx49 Miip Nek8 Csnk2b Ppp2r1a Uts2r
Cdk2ap1 Myh7 H1f10 Mrps18b Zbtb17 Nrsn2 Coq7 Rasl10b Dgka Fbf1 Wnt4 Stk11 Pqbp1 Phf1 Ovgp1 Cdr2l Rnf208 Thop1 Gfra4 Arhgef25 Kcnip4 Fcho1 Clk3 Osbpl9 Ubxn6
Drap1 Rgs14 Cfap36 Chi3l1 Prpf3 Cox8a Polr3h Srsf4 Vps25 Fxr2 Syt5 Slc30a3 Pcdhgc4 Gripap1 Xab2 Snrpa Cckbr Znhit2 Arpc2 Podn Col27a1 Cwc15 Col5a1 Syp Ttc22
Sf3a2 Coq8b Smarcb1 Nup88 Hdgfl2 Sf3b4 Cc2d1a Ppm1g Akap8l Kmt5a Usp3 Pik3r2 Bmerb1 Gdap1l1 Pelp1 Cend1 Srrm1 Ak6 Rars1 Vps28 Bop1 Prelid1 Sox1 Cuedc2 Ptprn
Gon4l Ccdc106 Cdk18 Rnasek Rnf207 Speg Kifc2 Utp3 Slc25a39 Clta Tmem169 Stmn3 Asb13 LTO1 Atp5if1 Snap25 Mrpl41 Epgn Nsa2 Gpx1 Edf1 Anapc13 Tmem259 Mov10 Sptbn4
Ciao2b Rtraf Ankzf1 Rell2 H3-3B Syt3 Apba3 Capns1 Vegfa Ube2r2 Dhrs3 Scg5 Klc1 Ehmt2 Ca11 Vegfb Farsa Cdkn1c Kctd13 Ankrd13b Scyl1 Rpl28 Ufsp1 Nrgn Pcyox1l
Rpl29 Rps6kb2 Coro1b Sh3bgrl3 Fgf15 Kctd17 Mtfp1 Uqcrh Dusp26 Rpl23a Surf2 Tceal5 Whamm Letmd1 Tecr Aup1 Ino80e ZNF444 Nudt14 Atf4 Mxra7 Zfp786 Mdk Hnrnpab U2af2
Arhgdia Echdc2 Tceal9 Fam98c Ldb1 Cnrip1 Dmac2 Tmem223 Higd2a Gabarapl1 Zmynd8 Shtn1 Igsf21 Akt1s1 Zfp428 Spag7 Gapdh Emcn Tagln3 Aplp1 Zfp691 Chn1 Btbd2 Men1 Eif5a
Mical3 Tmem214 Bcar1 Arl3 Bicdl1 Lmtk3 Bbc3 Vars2 Praf2 Fkbp2 Med24 Hexim1 Zfp513 Nop10 Ntan1 Rbm6 Shkbp1 Kat2a Apoe Dnajc7 Snapin Cfdp1 Ssb Enoph1 RABL2B
Zranb1 Dad1 Rhoa Gnas Ybx2 Tmem120b Rap1gap Ctxn1 Abhd12 Sh3rf3 Igsf8 Plekhn1 Cltb Psma4 Atp5pd Pitpnm1 Slc22a8 Numb Get3 Trappc14 Dus3l Numbl Rilpl1 Gng13 Ssbp4
Arrdc1 Uqcc3 Cfap68 Rpl35 Cfap20 Polr1g Prkcg Mbd6 Ltbp3 Hdac3 Naxe HLA-DMA Cnih2 Dtx1 Pcnp Sigirr Mak16 Slc75a1 Chmp4b Tmem181a Cdk10 Atp5f1c Rps26 Plscr3 Cdc37
Ajm1 Gmppa Sst Mrps9 Rmdn3 Ripor1 Hsf1 Elob Tmem254 Gng3 Fbrsl1 Snapc4 Rbfa Sdhaf1 Tcf3 Npas1 Tns2 Bex2 Rps6kl1 Mrpl4 Cabp1 Cxxc1 Cntrob B3gat3 Ajap1
Vill Dtx3 Hspa8 Sharpin Cacnb3 Rnps1 Acot13 Fkbp1a Baiap2 Cc2d1b Slc8a3 Ppdpf Grik5 Actl6b Slc25a28 Sec14l2 Plppr2 Pde4a Nsfl1c Ypel3 Col6a2 Keap1 Polr2i Otub1 Ctsa
Xtbd1 Sh3glb2 Atxn10 Nol3 Pbx2 Uqcrb Cyp46a1 Efnb1 Elapor1 Ndufaf2 Bicral Caly Gsto1 Rara Rpusd1 Evl Hmgn3 Fkbp3 Ppp1r1a Mpv17l2 Ell Pbx4 Bmp1 Denr Entpd6
Zfp523 Pmvk

Down-regulated or lower (586):
Aak1, Abca5, Abca9, Abcb7, Abl2, Abtb2, Ccr9, Acsl4, Acss3, Adam10, Adamts4, Adarb1, Adcy9, Add2, Afdn, Aff4, Agl, Ahcyl2, Akap10, Akap11, Alcam, Aldh6a1, Alg10, Alkbh8, Amer2,
Amn1, Amotl1, Anapc1, Ankfy1, Ankhd1, Ankib1, Ankrd12, Ap5m1, Apc, Arfgef1, Arfgef2, Arhgap5, Arhgef12, Arid4b, Arl5a, Arl5b, Atf2, Atg2b, Atl1, Atl2, Atm, Atp13a3, Atp2a2, Atp2c1, Atp7b,
Atp8a1, Atpsckmt, Atrn, Atxn1l, Avl9, Bach2, Bag4, Bbx, Bltp1, Bltp2, Bmpr1b, Bmpr2, Bnc2, Bnip3, Brd8, Brip1, Btbd7, C1galt1, Cacna2d1, Cacnb4, Camk4, Cav2, Cbl, Cbx5, Ccdc127,
Ccdc186, Ccdc50, Ccnd1, Ccnt1, Cdc50a, Cdc73, Cdh16, Cdh7, Cdk7, Cds2, Celsr1, Cep170, Cfh, Chd6, Chic1, Chpt1, Clcn3, Clcn5, Clic6, Clock, Cltc, Cmtm4, Cnot1, Cnot6, Cnot6l,
Cntn1, Coa5, Colec12, Cp, Cpeb2, Cpeb3, Cpeb4, Cpne3, Cpsf6, Crebrf, Csf1r, Ctdspl2, Ctnnd1, Cul4b, Cx3cr1, Cyfip1, Dbt, Dcaf10, Dcp2, Ddb1, Ddx17, Ddx3x, Ddx6, Dennd11, Dennd4a,
Dennd4c, Dennd5b, Depdc5, Dgkh, Dgki, Dhx9, Dip2b, Dip2c, Dmd, Dmxl2, Dnajc3, Dnajc5, Dock10, Dpy19l4, Dst, Dstyk, Dzank1, Edem3, Edil3, Eea1, Efcab14, Egfr, Eif4g2, Eif5a2, Elapor2,
Elavl2, Enah, Enpp6, Ep400, Epg5, Epm2aip1, Epn2, Eps15, Erbb4, Erc2, F13a1, Fads6, Fam120c, Fam135b, Fam13b, Fam199x, Fam91a1, Fbh1, Fbxl5, Fbxw11, Fem1b, Fgd4, Fhip1b, Fmnl2, Fmod,
Fmr1, Frem2, Frmpd4, Fsd1l, Fut9, Fzd3, Gabrb2, Galnt1, Gcc2, Gfod1, Ghrl, Glce, Gna13, Golga3, Gpam, Gphr, Gpld1, Gpm6b, Gpr155, Gprin3, Gria2, Gtf3c3, Gtf3c4, Gucy1a2, Hacd2,
Hace1, Hadha, Hectd1, Heph, Herc2, Hexb, Hhip, Hif1a, Hint3, Hipk1, Hipk2, Hipk3, Hnrnpr, Cpd, Hook3, Hpcal4, Hsd11b2, Hspa4l, Hycc2, Hyou1, Ide, Igf2r, Igsf9b, Ikbkg, Ikzf2,
Il1rap, Il6st, Ino80d, Insr, Ipo7, Itch, Itgam, Itgav, Itgb8, Itih5, Itpr1, Itprid2, Itsn2, Iws1, Jmjd1c, Jmy, Kcnh5, Kcnt2, Kctd16, Kdm5a, Kdm7a, Kidins220, Kif21a, Kif5b, Kitl,
Klf12, Klhdc10, Klhl11, Klhl7, Kpna1, Kpnb1, Krt20, Lama2, Lcn2, Lcor, Lifr, Limd1, Lmbrd2, Lnpep, Lnpk, Lpgat1, Lpp, Lrch2, Lrp4, Lrp6, Lrrc58, Lrrk2, Lyst, Man1a2, Map3k2,
Gck, Marchf7, Mars2, Mccc1, Mcoln2, Mcur1, Mecp2, Med13, Megf10, Hgf, Mga, Mib1, Mid2, Mindy2, Mkln1, Mlec, Mmp16, Mmut, Mob1a, Mospd2, Mprip, Mrc1, Msantd7, Mtcl2, Mtcp1,
Mtmr3, Mtmr9, Mtor, Mtpn, Myo5a, Myrf, Nadk2, Nalcn, Nbas, Nbea, Nbeal1, Ncapg2, Nckap1, Nckap1l, Ncoa2, Ndst1, Nebl, Nedd4, Neo1, Nexmif, Nf1, Nfam1, Nhlrc2, Nipa1, Nnt,
Nopchap1, Nr2c2, Nr3c1, Nsd2, Nufip2, Nup153, Nvl, Nxpe4, Nxph1, Ogfod1, Ogn, Ogt, Opa1, Osbpl8, Padi2, Pafah1b1, Pak3, Pank3, Paqr8, Pcdh11x, Pcgf5, Pdcl, Pde4b, Pdpk1, Pds5a,
Pex5l, Pgap1, Pgm2l1, Phc3, Phf14, Phlpp1, Phlpp2, Picalm, Piga, Pigg, Pik3cg, Pikfyve, Pja2, Plcl1, Plcxd3, Plek, Plekhh1, Plppr3, Pnisr, Pnpla8, Pou2f1, Ppara, Ppip5k2, Ppm1f, Ppp1r16b,
Ppp2r5e, Pptc7, Prex2, Prkg1, Pros1, Prr14l, Psd3, Ptar1, Ptch1, Ptchd1, Ptchd4, Ptger2, Ptpn4, Ptpn9, Pum2, Pura, Purb, Qki, Qser1, Rab30, Rab3gap2, Rabgap1, Rad21, Ralgapa1, Ralgapb,
Ranbp2, Rapgef2, Rapgef4, Rassf8, Rb1cc1, Rc3h1, Rcan3, Reln, Reps2, Rev3l, Rfwd3, Rhobtb3, Rhoq, Rictor, Rmnd5a, Ro60, Rprd1a, Rps6ka2, Rrm1, Rsf1, Sacs, Sbno1, Scai, Scaper, Scarb2,
Sec16a, Sec23a, Sel1l, Selenoi, Sema3c, Sema3d, Senp7, Serinc5, Sesn3, Sft2d2, Shprh, Shroom2, Skil, Slc30a7, Slc36a4, Slc38a6, Slc39a10, Slc40a1, Slc4a10, Slc4a4, Slc6a13, Slc6a4, Slc7a11, Slc7a2, Slc9a7,
Smad4, Smchd1, Smcr8, Smurf2, Snap91, Snrnp200, Snx13, Snx27, Snx29, Snx33, Socs7, Son, Sox6, Spag9, Spata31f3, Spopl, Spred1, Stag2, Stam, Stam2, Stat3, Strn, Stxbp5l, Svil, Syne1,
Synj1, Synrg, Syt14, Taok1, Tardbp, Tbc1d14, Tbc1d16, Tcp11l1, Tek, Tet1, Tfdp2, Timp1, Tjp1, Tlcd4, Tln2, Tm9sf3, Tmed5, Tmed7, Tmem106b, Tmem245, Tmem33, Tmem47, Tmem64, Tmem72, Tmf1,
Tmod2, Tmx3, Tmx4, Tnks, Tnks2, Tnpo1, Tnrc6b, Togaram1, Top2b, Tor1aip1, Tpp2, Traf6, Trappc10, Trim2, Trim33, Trpc5, Tspan15, Tspan2, Ttbk2, Ttc14, Ttc39b, Ttll7, Tubgcp5, Tulp4, Ubash3b,
Ube3a, Ube4a, Ubn2, Ubr2, Ubtd2, Ubxn7, Uhmk1, Ulk2, Unc80, Usf3, Usp15, Usp33, Usp34, Usp47, Usp48, Usp9x, Vav3, Vcl, Vezt, Vldlr, Vps13b, Vps13c, Vps13d, Vps35, Vwf,
Wapl, Wdfy1, Wdfy3, Wdfy4, Wdr26, Wdr44, Wee1, Wls, Wnk3, Wwp1, Xiap, Xkr4, Yipf6, Yod1, Zbtb11, Zbtb26, Zbtb33, Zbtb37, Zbtb41, Zc3h12c, Zcchc24, Zdhhc21, Zfc3h1, Zfp106, Zfp329,
Zfp704, Zfp770, Zhx3, ZNF292, ZNF397, ZNF483, ZNF597, ZNF644, Zyg11b, Zzef1, Zzz3

Gene list: GSE80446 0 V 1 ANAKINRA MOUSE
Study: GSE80446
